# CPC014 HEPG2 6H-BRD-K79404599-10.0

Organism: Homo sapiens
Source: Enrichr library LINCS L1000 Chem Pert
Set type: genes differentially expressed after treatment with a drug or compound
Resource: https://clue.io/

Up-regulated or higher (28):
ADCY2 ADH5 APOOL ASB6 BATF C5 CBFA2T2 CHRDL1 CLPX COCH CROCC CYP2R1 DLGAP4 DSG2 DYRK1B EP400 HNRNPA3 JUN KRIT1 MACF1 NAXD NPY NR0B1 PATJ PTPN21
TBC1D1 WWOX ZNF132

Down-regulated or lower (21):
- LINC00574 (long independently transcribed non-coding RNA 574)
- APEH (acylaminoacyl-peptide hydrolase)
- PLSCR1 (phospholipid scramblase 1)
- EFCAB11 (EF-hand calcium binding domain 11)
- STMN1 (stathmin 1)
- MBOAT7 (membrane bound acylglycerophosphatidylinositol O-acyltransferase MBOAT7)
- CCNC (cyclin C)
- CDK5R1 (cyclin dependent kinase 5 regulatory subunit 1)
- ASMT (acetylserotonin O-methyltransferase)
- BIRC2 (baculoviral IAP repeat containing 2)
- OXA1L (OXA1L mitochondrial inner membrane insertase)
- FH (fumarate hydratase)
- EPAS1 (endothelial PAS domain protein 1)
- UBE2J1 (ubiquitin conjugating enzyme E2 J1)
- SLITRK2 (SLIT and NTRK like family member 2)
- HK1 (hexokinase 1)
- BAHD1 (bromo adjacent homology domain containing 1)
- ABCC6 (ATP binding cassette subfamily C member 6)
- TGFBR2 (transforming growth factor beta receptor 2)
- CACNB1 (calcium voltage-gated channel auxiliary subunit beta 1)
- CRYZ (crystallin zeta)
